# Tumor response to cytotoxic T-cells in B16-F10, Pmel-1 T cells

Organism: Mus musculus
Source: BioGRID ORCS
Library: Brie (mouse) (CRISPRn, knockout, Cas9)
Format: Pool, positive and negative selection
Genes scored: 325
Analysis: MaGeCK
Hit criterion: Score.2 (p-Value) < 0.05 OR Score.4 (p-Value) < 0.05
Study: Pan D (2018), PMID 29301958

Phenotypic readout: cell proliferation|The authors screened for gene knockouts in a melanoma cell line that affect sensitivity to killing by cytotoxic Pmel-1 T cells, which have a relatively low TCR affinity for an endogenous melanoma antigen|Knock out of genes with a positive log fold change score results in increased resistance to Pmel-1 T cells. A negative log fold change score indicates that knock out of the gene resulted in increased sensitivity to Pmel-1 cells

Hits (325):
Psmb8, Otulin, Cd274, Ikbkb, Psme1, Rela, Fadd, Creb1, Ypel5, Fitm2, Tcea1, Psme2, Usp18, Spns1, Ptpn2, Gale, Tcof1, Nprl2, Tiparp, Nadk, Tk1, Sox4, Wdr26, Srrd, Serpinb9,
Krit1, Memo1, Crkl, Arid2, Itgav, Mprip, Maea, Hdac5, Ptpn11, Fis1, Cflar, Tgif1, Jmjd6, Brd7, Usp19, Gabpb1, Gpi1, Ube2h, Pbrm1, Atg5, Eri1, Nampt, Pcgf6, Chmp5, Cnot11,
Hipk2, Cip2a, Man2a1, Prkcq, Epg5, Gss, Smgc, Rnf31, Pde7a, Dpf2, Rraga, Zfp273, Actr3, Eif2ak4, Arid1a, Tk2, Ddi2, Ten1, Irf1, Vmn2r72, Ccs, Epc1, Strada, Nrbf2, Raf1,
Dtx3l, Vps4b, Nprl3, Mtch1, Iqsec1, Lrp10, Trex1, Dnaja2, Paox, Gabrb3, Boll, Tacc3, Ilk, Gpr31b, Sprr2e, Cfhr2, Zfp281, Becn1, Slc2a1, Cdk5, Cmip, Ccdc187, Cnot8, Dspp, Ywhaz,
Tm2d3, Tsc2, 2700049A03Rik, Tbk1, Zfp148, Rgmb, Pitx2, Rab25, Kash5, Zfp473, Marchf5, Fam170b, Xrcc1, Meioc, Tgif2, Sod2, Crlf3, Elmo2, Cop1, Arhgap21, Arhgap11a, Ar, Atg16l1, Oprk1, Sox11,
Ttc33, Tbc1d10b, Prl2c3, Keap1, Pax3, Ankrd11, Hspa13, Xrcc5, Or8b48, Zc3h18, Nfix, Neurl3, Rab13, Gigyf2, Ero1a, Arid4a, Galnt15, Nckap1, Gml, Ube2j2, Nsdhl, Snapin, Trip13, Fhod3, Ice1,
Xrcc4, Foxb1, Stub1, Ccdc137, Padi4, Ube2r2, Txndc15, Cdk2, Pigu, Rfx6, Hes7, Hsd17b4, Gpx4, Uba6, Fam234b, Rsf1, Rab7, Arl14epl, Tm2d1, Faxc, Asxl2, Matr3, Ube2k, Batf2, Larp4,
Cwf19l1, Tgtp1, Pak2, Birc2, Impg1, Xrcc2, Bptf, Lemd2, Gtf2i, Icosl, Krtap1-5, Spen, Ak2, Ikbkg, Nans, Rnf38, Eif2ak3, Zfp827, Or10a3m, Lamtor1, Cd36, Arf6, Irgm2, Rsph1, Cd44,
Vps16, Tmem165, Carm1, Prdx1, Pip5k1c, Ppp4r2, Rgp1, Kmt2c, Stat3, Zfp942, Gne, Rsl1, Tubb2b, Lrrn3, Tmem41b, Tial1, Nudt11, Tgif2lx1, Strn4, Ube2a, Slc12a2, Rfxap, Cachd1, Pcp4, Mylip,
Gosr1, C3ar1, Zfand6, Septin3, Erap1, Tas2r104, Hagh, Or2a14, Pik3ca, Sec23b, Ecpas, Phf12, Crygc, Cyb5r2, Ttll5, Or6f2, Bpnt1, Pus7l, Or5b109, Pstpip2, Xylb, Dbp, Nln, Atg3, Marcksl1,
Lsm12, Ankrd6, Furin, Sec22a, Kif3a, Otud5, Dppa5a, Ddx42, Spmip4, Pcif1, Ankrd24, Edem2, Cbll1, Men1, Spop, Fgf12, Creb3l2, Senp1, Rasa2, Cdk12, Gosr2, Cdc73, Alkbh8, Kirrel1, Lta4h,
2310033P09Rik, Cdkn2c, Eloa, Chrac1, Bbx, Kdm1a, Ipo13, Pvr, Usp22, Med13, Nf2, Edem3, Ifnar2, Rfxank, Cdkn1a, Ifnar1, Usp24, Mbnl2, Swi5, Ints13, Xpnpep1, Nlrc5, Sel1l, Fbrs, Pmel,
Cbx4, Spred1, Fus, Vgll4, Ube2j1, Ints10, Tbl1x, Aup1, Cic, Syvn1, Mbnl1, Nf1, Derl2, Tap2, Tap1, Dusp6, Ube2g2, Lztr1, Jak2, H2-D1, B2m, Ifngr1, Ifngr2, Stat1, Jak1

Cells: B16-F10 (Melanoma Cell Line)
Setup: T cell exposure, 3 Days, Pmel-1 T cells
Phenotype: cell proliferation
